# SD-169

Organism: Homo sapiens
Source: Enrichr library LINCS L1000 Chem Pert Consensus Sigs
Set type: genes differentially expressed after treatment with a drug or compound
Resource: https://maayanlab.cloud/sigcom-lincs/#/Download

Up-regulated or higher (248):
MRPS7, DYNC1I1, CST1, ID3, CCK, GLIPR1, ANXA13, AKR1C3, ALCAM, LAMB1, PLAT, ADGRE5, FBN2, MMP12, ALDOB, LRRC37A3, KRT81, DKK1, ADAM10, ZNF318, APOA2, MED1, LEF1, CHI3L1, PLPPR1,
GPA33, BCAP31, CYP3A5, DMAC2L, RRS1, MDFIC, GAD1, KRT20, CEMIP, P4HTM, PEG10, STEAP1, OLFM4, SYNCRIP, BMP4, USP7, EPCAM, MEP1A, LXN, CNOT4, TFCP2, GINS1, MYRF, REG3A, ABCC3,
TPM2, P2RX5, IFRD2, CYBRD1, TMEM158, GMDS, SLC30A5, PLAU, PRKCA, AUTS2, TM4SF4, ENPP2, ENC1, AHSG, SPRY2, SHB, SPINT2, PTX3, CHP1, EIF4G1, PHLDA1, NID2, SLC2A5, GJA1, DZIP1,
CDC42, OSBPL10, IGFBP2, PLK2, SMAD6, MSLN, TF, REG1A, MUC2, CNIH1, TFF1, CTSZ, FKBP5, ROBO1, CHMP4A, SLC2A3, ARSJ, RTCA, CDH17, COTL1, EMX2, UTP18, ID1, TGFBR2, TST,
SPINK4, NUP85, CYP2E1, ADD3, DMBT1, HP, GSN, CRYBG1, P3H2, EIF5A, IPO13, SLC7A7, STK17A, TCIM, NQO1, HOXB6, TMEM123, NEDD9, SPOCK2, DEFA5, TRIB2, AREG, TFAP2A, SALL1, NT5E,
KRT18, ZNF721, LGALS4, EPAS1, GPX2, COL8A1, GRB7, PHLDA2, EMP1, BEX1, SGCB, PTPRG, SAP30, FGFR2, KCTD14, FGF13, CIAPIN1, LGALS3, TP53I3, CLDND1, CDH2, FAM111A, LOXL2, HGSNAT, SOX9,
CKS2, SERPINA1, RRAS2, ANPEP, EXOC5, CDCA3, SFRP1, ALG8, CDH1, NTS, ARNT2, NUDT11, APOA1, OSMR, MRPL33, KCTD12, RBM34, TM4SF20, CEP55, WEE1, CFI, SRGN, VDAC1, APOC3, PDGFC,
HMG20B, ALB, KRT7, IRS2, FKBP4, MYBL1, HHEX, TSPAN8, CTSB, APOB, ID4, LPGAT1, RNF128, PEA15, SULF1, TIMM9, NOC3L, HS3ST3A1, EPS8, MKI67, CDC42EP3, HSPH1, GRIA2, PAK1, MAGEA4,
NETO2, PDK4, BCL11A, TDO2, HMMR, CLIC5, SPATA2L, PRKCQ, CLEC11A, SERPINE2, DACH1, WIF1, LYPD1, ETHE1, PRPF4, PTPRO, GASK1B, PLCB1, RAP2A, SHQ1, SLC16A4, STC1, FABP1, AP1S1, ALDH5A1,
CLDN1, NPIPB3, CAMK2N1, MAMLD1, NNMT, CXADR, S100A10, NCAPD2, ARG2, MYOF, PIN1, WNT5A, PLIN2, KPNA2, SOX17, EML4, ADIRF, SLC12A2, TNFRSF11B, PTRH2, SERPINA5, CCNB1, RARRES1

Down-regulated or lower (244):
KLF2, ACKR3, COL14A1, AHNAK2, RSAD2, BTG2, OGN, MFAP4, PDLIM3, SLPI, ITGA8, S100A9, FABP7, AK1, ANK2, CRLF1, LTF, CYB5R1, BAG6, MAP7, LAMA2, PCOLCE2, ENAH, PKP1, EFHD1,
TMEM147, HSPB8, GPNMB, MGLL, HERC5, TUFT1, S100A8, NR1H2, FLG, RUBCN, IL36G, SERPING1, REEP5, CST6, MX1, TUBB2A, KLF13, SQLE, IMPA2, TBCB, TMEM45A, CSRP1, MN1, IDO1, DEFA4,
PRKAR2B, PMEL, IFI35, IFITM2, ASPN, SERPINB2, DCLK1, ENPP1, PFN2, FRZB, ZNF423, ACTC1, FOSB, PDGFRL, DPYSL3, APOBEC3B, JARID2, CLEC3B, ARG1, TOR1AIP1, FABP4, ACOT9, KRT16, OLFML2B, HLTF,
HDAC5, NFATC3, POLR2I, TNXB, NME5, SERPINB4, FSTL1, PER3, SMPDL3A, IFITM3, ALDH2, NUPR1, LRRC17, MAP7D1, THBD, KRT2, CDA, LY6D, S100A2, REEP1, RNASE1, LTBP1, ELN, TYRP1, MARCKS,
THBS4, SPRR1A, NPIPA1, LCE2B, CKAP4, PDLIM7, OASL, DSC1, PSMD2, NRIP3, CFD, ALOX5AP, DEFB1, IVL, MLF1, CLU, SEMA4C, RASL12, IFI6, IFIT5, TPSB2, CIT, CALML3, ANGPTL2, OLFML2A,
HERC6, QPRT, CXCL14, FXYD1, TPPP3, FXYD6, AKR1C2, GAL, VAT1, RNF167, SERPINF1, SIX2, RAPGEF2, ATF3, PPP1R15A, CDSN, CHAC1, CTSG, CKB, CCN5, SPINK5, IFITM1, SELENOP, IFI27, RIMS3,
PLBD1, DUSP2, ISG15, FBLN1, EPB41L4B, CBS, CRISPLD2, NVL, CPSF1, MARCKSL1, KLF10, SPRR1B, RASIP1, DNMT3B, ABCA8, SFRP4, AP3S1, FBXL12, COL3A1, CRISP3, TXNDC9, CRELD2, IL6R, ECM2, GULP1,
ATP6V1G1, LTBP4, DCTN6, ITM2A, IFIT1, DPT, TYMP, G0S2, TYR, DNAAF1, CLCA2, HBB, CFH, CGA, IL1RN, PARVB, DHRS9, ADGRA3, HNMT, ACKR1, SERPINB3, AP2A2, SRC, MBP, DNAJC12,
UBL3, RRAGD, MTUS1, CXCL12, IFIT3, ULK1, DDX60, PTN, VAMP2, TPSAB1, EGR3, JUNB, REC8, DCN, SLC16A6, KLF11, TTC39A, KRT6A, GLO1, CALML5, KRT10, S100A7, CLTB, VPS28, ADCY2,
COMP, VLDLR, IFI44L, SPARCL1, LPL, TIAM1, RBP1, KRT14, FGFR4, IFI44, JCHAIN, KRT1, MAPK6, NFE2L1, SESN1, MLPH, AQP1, LCN2, YTHDF1
